Organism: Mus musculus
Source: Enrichr library RNAseq Automatic GEO Signatures Mouse
Set type: genes differentially expressed between conditions of a GEO RNA-seq study

Up-regulated or higher (249):
Hgf, Tchh, Gemin7, Cx3cr1, Crybb1, Sash1, Rnf113a2, Fam24b, Hcls1, Ift70a2, Vcam1, Syngap1, Coa7, Csf1r, Zfp988, Zfp986, Mrpl16, Aen, B3gnt9, Prps1l3, Tstd1, Dyrk3, Ythdf1, Ptgs1, Srgap1,
Gm13238, Mrps2, Prr5, Btd, Hexb, Fam43b, Pgap4, Gm5865, Vwc2, Cpa3, Sobp, Pdzd8, Tmem132c, Nop10, Lrrc4b, Rab9, Faap100, Ntng1, Htr7, Ctsd, Gm13034, Adamts3, Pappa, Ikbip, Guk1,
Gpr34, Shoc2, Akr1c13, Pdgfa, Gm7061, Mb21d2, Sulf2, Efna3, Thnsl1, Phax, Polr2l, Nsmce3, Arhgap32, Mrps34, Adora2b, Pelo, Mcpt2, Lrfn1, Plk-ps1, Lrfn5, Fhod3, GM13225, Cxxc4, Mrpl43, Pcdh17,
Nckap5l, Pou2f2, Fam131c, Gnaz, Gm12904, Znhit2, Gpr84, Arhgap22, Wnk4, Rgs11, Rgs10, Gna13, Nim1k, Atmin, Pex13, Pop7, Med7, Col27a1, Chpf, Zswim1, Pramel12, Prss23, Eif1a, Mrpl46, Pomgnt2,
Chchd4, Gm7988, Nexn, Gm11885, Krcc1, Cebpb, Asap1, Pitpnm2, Cfh, Zdbf2, Ccdc71, Vcpip1, Tlr2, Brf2, Zbtb47, Ccdc7b, Rgmb, BB014433, Fam20c, Gm11841, Gpt, Gfod2, Mrpl14, Gjb2, B3gnt5,
Mef2c, Txnl4a, Itga9, Npy4r, Wwc2, Slc6a11, Ccdc85a, Or7a41, Ahdc1, Aif1, Mims1, Gm11620, AI593442, Slc2a12, Ppp1r16a, Urgcp, Lrrc14, Foxs1, Kcnj14, Kcnb1, Cuzd1, Ebf2, Prkcz2, Tenm4, Slc6a20a,
Sh3pxd2a, Esrrb, Gm13147, Hs3st2, Lrrc8c, Sephs2, Metrnl, Asb16, Sac3d1, Lrtm2, Rasal2, Fem1b, Fbll1, Tigd5, Nedd9, Fam169a, Cln8, Rbfa, Fbln1, Tpgs1, Vmn2r-ps88, Xylt1, Skor2, Klhl15, Bmper,
1700003E16Rik, Rasal3, Efhc1, Setd1b, Dag1, Cma1, Klhl1, Fhdc1, Zfp819, Sdk1, Ccl4, Pygo1, Lrrn2, Grpel2, Hs3st4, Rps15a-ps4, Tmem11, Tmem132b, Spats2l, Pdk1, Terf2ip, Garem1, Fam24a, Tgm7, Ddx28,
Shh, Eid2, Uqcc3, Tesk1, Naa30, Pakap, Elfn2, Zxdb, Inpp5d, Gm8173, Sorcs2, Cntf, Klhl36, Aldob, Shroom2, Fdx2, Dlg5, Coasy, Glrx, Ehd4, Slc13a4, Gnptab, Mtres1, Irf5, Abcc3,
C1qa, Gm13146, Gm11517, Gtf2a1l, Tpst2, Ankrd6, Prmt2ip, Zfp981, Zfp1005, Pnoc, Unc5d, Trex1, Prrt4, Manea, Lrrc73, Aqp11, Aspdh, Adhfe1, Ccdc184, Zfp97, Slc61a1, Bmyc, Vstm2a, Timm8a1

Down-regulated or lower (250):
Reep6, Mterf1b, Nek3, Plrg1, Gle1, Eif4e3, Phf20l1, Nfkbie, Cntn2, Fv1, Bhlhe22, Rsbn1l, Thoc5, Nr1h2, Rnf5, Gsap, Tekt2, Bscl2, Map2k6, Zfp521, Cnpy1, Tnfrsf18, Dguok, H2ac25, Zfp949,
Pcdhga9, Elavl4, Robo3, H3f3a, Thpo, Tlcd3a, Gamt, Gng3, Adamts18, 1810010H24Rik, Actl10, Tmsb15b2, 9430015G10Rik, Dnase1, Mapk13, Grik2, Pcdhga7, Ano5, Ccdc82, Tagln3, Ndst3, Pcgf1, Ccdc66, BC025920, Rab3d,
Pcdhgb5, Smim20, Myh6, Mamdc4, 2210016L21Rik, Tbc1d7, Bmp5, Megf10, Gstk1, Tbc1d4, Gm21769, Fgf13, Zfp112, Zfp329, St18, Chfr, Gm28042, Wrap73, Arfgap1, Cacna2d1, RP23-74O12.7, Taf1, Gm12947, Trhde, Rbm4,
Atpsckmt, 2700049A03Rik, Preb, Rb1, Ints11, Exoc7, Ppil2, Cpa2, Zfp101, Mthfsd, Disp3, Rpe, Selenoo, Acap3, Add2, Lrsam1, 1700001J11Rik, Hcfc2, Smg9, Oprl1, Tsga10, Tmem81, Plxna2, Hmgcll1, Ftsj1,
Pla2g4b, Kcnmb4, Shisa8, Jmjd8, Tbc1d30, Ly6e, C2cd5, Foxred2, Pmm2, Galr1, Rps6ka3, Abcc10, Cfap58, Cerkl, Msra, Rras2, Zbtb40, Necab3, Zfp687, Foxn2, Rnf122, Pabpc5, Pcdhb19, 2610008E11Rik, Zfp811,
Cadps2, Prxl2b, Eed, Rbbp5, Snca, Ints13, Myo1a, Gm13033, Pan2, RP23-74O12.6, Edrf1, Cdc7, Frg1, Zfp599, Nos1, Dgka, Eme2, Actl6b, Akt2, Cnot3, Epb41, Gm14421, Akp-ps1, Speer4a2, Taf8,
Neurod1, Wdr5b, Saal1, Vrk3, Ntn4, U2af1l4, Isoc2a, Ppcdc, Ccdc134, Mospd2, Idi1, Wdr47, Synpr, Reep3, Zc4h2, Brd8dc, Arrb2, Shf, Glcci1, Tra2a, Ssbp3, Hook3, Iyd, Clcn1, Zfp182,
Pcdhga6, Garin5a, Gmcl1, Abcb7, Ifi203, 1700001K19Rik, Sqle, H2bc21, Ccng2, Zfand5, Pcdhga4, Plekhg4, Mapda, Tssk1, Mybpc2, Mmp24, Dhcr24, Fancg, Nedd4l, Zfp946, Lancl2, Itfg2, Trp73, Tex14, Bckdk,
Pcdhb16, Or55b3, Gstm7, Dvl1, Zw10, Blvrb, Unc5b, Ing3, Tspan4, Git2, Tarbp2, Zfp263, Samd12, Smarcd3, Stxbp5, Rag1, Rbm10, Mlst8, Rpain, Ing4, Plekhn1, Myt1, Btbd17, Myh7b, Taf6,
Glt8d2, Slc26a9, Brpf3, Zfp207, Efcab5, Mndal, Cyp4f16, Cnfn, Tcf15, Pnma8a, Col9a1, Kmt5c, Npm2, Ankhd1, Cdkn1b, Shisal2b, Rhebl1, Mia, Ccdc17, Zfhx2, Pank4, Gramd4, Ppil4, Clic3, Scaper

Set: M6A Modification Cerebellar Development GSE100528 1
Study: GSE100528
